Organism: Homo sapiens
Source: Harmonizome dataset LINCS L1000 CMAP CRISPR Knockout Consensus Signatures
Set type: gene perturbation
Association: gene-gene associations by differential expression of gene A following perturbation of gene B
Measurement: gene expression by L1000 assay

Increased expression (250):
NTRK2, SERPINA1, CLU, ASCL1, PTPRN2, DRC9, OLFM1, BEX1, KCTD12, FCER1A, GRB7, SKIC8, SLC22A4, SNAP25, CPB1, TLR4, GATM, CSTA, LTF, ZBTB35, PCNA, MPO, CD9, GCA, PARM1,
ADIRF, SLC27A2, NR2F2, KLK6, MNAT1, SERPINA3, MS4A3, RARRES1, PID1, DMAC2L, SDC2, CANX, SLC39A6, CAMK2N1, TXNDC9, COMMD8, EREG, UQCRC2, MNDA, CDK14, CHST1, RGS10, RFC5, SPARCL1, NPY1R,
RGCC, PRR7, RSL24D1, UBR7, RXYLT1, HLA-DQA1, RHOB, HILPDA, CLC, ZNF226, CPOX, PDE4B, GNAQ, RBM3, OPN3, LITAF, DNAJC6, NME5, NEFH, TMT1A, IL17RB, GTPBP8, ZNF652, KHDRBS3, ARPP19,
CLDND1, LYRM4, CEP15, CCND2, ENTPD1, HELLS, GLCE, KRT5, SMIM8, MMP9, KRT23, FRY, SYBU, MAFB, DNAJB9, FEM1C, CETN2, USP46, CSRP3, NUBPL, SCGB2A2, SLC35G2, ALDH5A1, PSPH, NFIB,
TMEM100, PADI2, FGFR1, CPA3, POLE3, TNC, MS4A1, EFCAB11, ENOPH1, ORM1, ASNS, SQLE, TOB1, LXN, SOX9, TBC1D9, MAD2L1, NRIP3, AGO2, GPM6B, BLTP2, ATAD2, DHDDS, SDHAF3, CA4,
SLC4A1, JAG1, SYT1, AK4, FGF13, PDSS1, CDC42, CLDN8, C1orf174, F3, FKBP14, TNFAIP6, GCK, CDH1, RCBTB2, AHSP, CLMN, DAZAP2, EIF4E, DCK, TCEAL1, MRPS33, ZNF277, MEN1, DLST,
CST3, AQP9, SLC22A5, DDX11, BCL11A, LEPROT, MRPL13, BAMBI, EML4, MAN1A1, GGH, MGST3, AGTR1, CCR7, BPGM, CLEC4A, RMND1, ITPR1, AQP1, MSMO1, DEFA4, KIF14, MGAM, TASP1, PLEKHF2,
PUDP, EEF1E1, NPM1, SH3YL1, G0S2, GOLT1B, TFRC, RPRD1A, COG7, PAQR3, MAP2K6, HCRT, RAB4A, S100A12, CGRRF1, FNBP1, RIOX2, SERPINF1, MCTP1, TACC1, PTPRO, LRRN3, CYP26B1, CD86, EPHA4,
LYN, CRYZL1, TGFBI, AQP4, C9orf40, ZFAND1, TERT, OSGEPL1, PAH, ATP6V1C1, HIGD1A, PSME1, CTNNA2, A2M, CCNB2, RPA3, NIP7, PEX2, THBD, NPTX2, UBXN7, EPHB2, TCF7, ADPRM, HMGN5,
TRPS1, PRPF4, CDH3, SLC38A1, LAMTOR5, RABGGTB, SLC5A6, CA12, COMMD10, PCK2, NDC1, RPL26L1, ENPP2, S100A7, RABEPK, IFT74, TDP1, S100A9, MS4A12, DHCR24, GLTP, TBXA2R, KCNJ2, CKS1B, RASL11B

Decreased expression (249):
ECM1, GNAS, CHP1, POU2AF1, BST2, LUM, TSPAN8, TNNC1, LY6E, HPGD, NUSAP1, QPCT, MX2, DSP, NXN, IRS1, DCN, SCG5, MOXD1, GPNMB, CKM, MMP7, GSTP1, IFI6, SPON2,
GOLGA8A, RGS1, LGALS3BP, IL13RA2, LAMB1, NUPR1, CASP10, SRPX, CCNB1, MX1, IFITM3, TSPAN4, OSR2, POLDIP2, LRPAP1, HSPA1A, AMDHD2, GALNT7, CLIC3, TMSB15A, CEBPA, AGR2, MFAP5, GOLM1, PDZRN3,
MVP, KLHL41, DIPK1A, ITPR3, HSPG2, GCNT3, TGFB1, IFI35, VPS72, HERC5, COLEC12, EHBP1, CADM1, RNF128, FOLR1, MYH10, CD81, ZGPAT, PMM2, ALDH1A3, CAPN3, CLEC2B, FZD5, IFITM1, PIM1,
AMOTL2, MPDZ, HAMP, CCL5, PLCB3, SFN, TBC1D4, VEGFC, STUB1, HERC6, DES, PAM, TFPI2, TPST2, WT1, LAPTM4B, PLAAT3, PTCH1, CDCA4, ISG15, CD79B, RBPMS, ABHD4, AMIGO2, ACADVL,
SEMA3C, MMP11, KCNS3, DCHS1, IGFBP6, ALDH3A2, PLXNC1, COL7A1, REXO2, GAMT, FADS3, SCUBE2, POLR2L, PXDN, MYOT, SFTPA2, LTBP2, HDLBP, MAGED1, MYL1, TNS3, VGLL4, QPRT, MAF, CBS,
PDGFRA, SIK1, PLA2G15, BCHE, KLK11, NKX3-1, FAM50A, SULT1C2, TLCD3A, MPRIP, STK25, IMPA2, CDC20, COL5A1, SLC67A1, PYGL, ABCF3, DAPK1, TNNI2, SPATA20, ZDHHC11, TM4SF4, BIRC2, ADGRG6, SLC46A3,
SNCA, MITF, RYR1, LCN2, FOXO1, ARGLU1, ATP5F1D, SDC1, LAT2, PPP1R14B, PRKCZ, COL11A1, TNFRSF10B, SMARCA1, RIPK4, MICAL1, RTN2, SLC18A1, RHOD, NSG1, NCAM1, ETFB, VNN1, MMP2, KANK2,
STAT4, NDUFV1, ANP32E, HMG20B, CXCL9, USP18, RPS27L, TECR, MYL11, BGN, LAMA2, UCP2, GAS7, FSTL1, TNNC2, TNNT1, C9, STK26, SLIT2, CDKN2C, PTGIS, TMEM134, GCHFR, SKIC2, DNAJB2,
HACD1, F2RL1, CHST11, AOPEP, CDIPT, TNFSF13, RSAD2, ITGA6, UBA1, FXYD5, MAPKAPK2, VKORC1, GRB14, ADSL, POLR2E, FST, IRF7, DDX60, MAD1L1, ATP9A, TRPM4, CTPS1, MSRB2, CTSA, NRCAM,
INPPL1, DOCK9, CD55, MALL, IFIT1, MYL2, VPS37B, NSUN5, NUCB1, LAMA5, CNPY3, ADRB2, CAPG, LAMA4, NR4A2, FBLN1, MFAP3L, PCBP4, TPD52L1, TNFRSF17, IFITM2, ACSL5, AURKB, RBM10

Set: PKDCC
protein kinase domain containing, cytoplasmic.  (NCBI Entrez Gene Database, 91461)
Link: https://ncbi.nlm.nih.gov/gene/91461
